Gene list: MCF7 BMS-911543 100NM 24H
Species: Homo sapiens
Database: Enrichr library Sciplex Drug Perturbation Signatures 2025
Set type: genes differentially expressed after treatment with a drug or compound
Resource: https://jaspar.elixir.no/

Up-regulated or higher (497):
H6PD, MAX, RPS16, DCTN4, COL4A5, MYL12A, DSPP, CLOCK, CTDSPL2, RMND1, DCAKD, RPL7L1, THADA, CHD7, CENPX, HERC4, RPS12, MAPK9, ZFP36L2, ZYG11B, MGMT, RPL13A, FANCM, PPP6R3, SASH1,
ZNF217, CCDC47, SLF2, COX5B, HAGHL, UBXN2A, ABL2, STK24, MRPS21, DICER1, MBTD1, ZMYM5, KYNU, BRCA2, NFAT5, TJP1, RPL7A, PPP1R13B, TIAM2, RAB10, TMEM209, IGF1R, TCFL5, WWC1, FAF2,
XRCC5, PLEC, CBX5, DCBLD2, UBE2M, RPL37A, DAZAP1, PAN3, EPS15L1, CERCAM, NCOA3, BFAR, ANKRD50, TRAPPC1, RPL31, SRPK2, COL12A1, HSCB, PPM1D, ARTN, GATA3, PHPT1, SLC9A7, RPS5, PSPC1,
BRIP1, INPP4B, PPP1CA, AOPEP, RPL18, PIAS1, SBF2, ASXL1, TUBD1, EFCAB14, POGK, TMX1, RPS14, ZCCHC14, RAD18, NEO1, NKTR, CEP95, NBPF19, HMGB1, GTF2IRD1, SLC11A2, CAPNS1, YIPF4, INTS6,
RPLP1, DNAJC9, IMMP2L, CLCN7, ACOD1, SF1, MAP3K21, TMEM59, PHACTR2, RPS15, SRGAP2, THOC7, POLR2A, ZNF644, CAMKK2, PTPRA, SOS1, THBS1, GNB1, SMG6, DNASE1L1, RPL10A, RBL1, KDM6A, CAV1,
ZNF804B, SDC1, VAMP8, ADAMTS19, PMEPA1, ABI1, IKBKB, PRPF8, TOP1, TMSB10, HERC1, ATP2B1, SKIL, ADD1, SDK1, RPS18, TSLIG1, RPL12, ARF3, CFLAR, NOP58, SLC31A1, GORASP2, ABCB9, SLC4A7,
DSCAM, NFATC3, BIRC6, TMEM192, PDCD7, RNF19A, CCDC138, MED13, LIN52, ABTB2, RPS4X, PCNX4, ZFR, GANAB, SYNJ2BP, DHDDS, TACC1, LZIC, PLXNA4, ABAT, PDCD6, NAP1L1, THSD4, ACTR3, PRICKLE2,
NHSL1, EHBP1, RASSF8, FOXK2, AEBP2, ETF1, MCCC2, LY6E, FNBP4, RPS17, SZT2, STAU2, EEF1A2, PTK2, EEF2K, LDLRAD4, GNAS, BAZ1A, KANTR, WDR26, SLC25A1, BCL11B, FOXP1, CENPP, UBL4A,
MAN2C1, HNRNPF, CRK, NSMCE2, RACK1, SPIDR, COBLL1, UBA2, EIF2B2, STARD10, RPL15, PDIA3, S100A11, RRM2B, ARID1A, GREB1L, HEATR6, YY1AP1, KCMF1, ST3GAL1, SPRED2, JTB, GAPDH, NUCKS1, ANXA2,
CCDC125, PARP4, ZNRF1, AAAS, VCL, ARF4, PLOD2, RPS19, SIPA1L1, MARVELD2, ATRNL1, VMP1, METTL15, SGCG, SYNGR2, CHST12, SHTN1, RAD51C, GK5, OSGIN2, ZNF518A, ATXN3, NRIP1, FANCI, SATB2,
CNOT10, NUMB, LGALS12, RPS2, PUM1, MBOAT7, RNF216, TFRC, ZNF43, MAP3K13, KRT19, ISG20L2, CORO1B, SUSD6, LTBP3, CERT1, RNF213, HIPK1, HMCN1, MACROD2, PACS2, SPCS3, OSBPL10, SART1, ZC2HC1A,
ECI1, DNAJC22, MNAT1, NPTN, PDCD4, SMIM14, NHP2, ZNF618, ASH1L, PRKAR1A, FDFT1, ZMYND11, TPI1, SNED1, KMT2A, ZNF721, SPATS2, WWP1, OGA, MAP3K20, EPHA4, ADGRV1, EPS15, ACTG1, MYO5C,
MON2, CEMIP2, ZNFX1, WDR33, ATP5MG, VHL, RPL32, KLHL22, ANKS1B, LARP1B, PKM, PTMA, SF3B1, SLC25A2, TOP2A, SAMD4B, PTPRF, DDAH1, ZNF609, SMARCC1, BRD9, SUPT6H, DHCR7, PHF21A, PPP2R5E,
RPS6, UBE2H, KANSL1, TMEM64, TECPR2, RCOR1, NRDC, EEF2, WDR20, SLC25A25, TRPM7, MYL6, PIP5K1A, XYLT1, ITSN2, GAB2, RPS24, VPS45, DNAJC5, POTEF, FAM222B, STK38, MYH9, PHIP, RPS29,
CDV3, HSPB1, CLCN5, RPL19, GRHL2, GATAD2B, RERE, VPS72, JMJD1C, TUBA1B, PDPR, HSP90AB1, DDX6, SEPTIN9, CHPF, RBPJ, PCBD2, CPSF6, LATS1, KMT2C, RPLP0, NRCAM, SIDT1, ZDHHC20, RPL30,
CAPN8, WDR62, SPTSSB, CDC42BPB, KPNA6, MTHFD1L, PSD3, SLC39A6, PPL, ZNF124, SF3B2, KIF1B, PPDPF, ERP44, PIGT, CEP350, KIF2A, WAPL, DLC1, VCP, RSF1, CCNT1, LRSAM1, MIS18BP1, ENSA,
TMEM150C, RNF103-CHMP3, DDX46, EZH2, ABI2, FEM1B, SENP6, SCMH1, DSTN, ZNF292, SHISA9, ANAPC5, APPBP2, NQO1, UTP14C, NEDD8, SETD7, VPS53, ATXN7L1, RPL7, KRCC1, USP13, MAPKAPK5, UNK, IVD,
HNRNPK, DDX56, CSE1L, LAPTM4B, NUP160, TRAPPC12, RPS21, TAMM41, RPS3, GABPB1, FBXW11, IER3, KLHL5, SIL1, ARHGAP32, FOXN3, LPCAT3, SLC2A13, PABPC1, ZNF652, TFF1, CCDC57, ASCC1, TFF3, HSF1,
RPL11, LEO1, FOXK1, DTNA, CLSTN1, AK1, BMP7, ANO10, PDS5A, EDA, ABHD2, XPO1, SCAI, TAF12, AREG, HM13, UBE2I, TOP6BL, H2AZ2, ATP5F1E, SKP1, MFHAS1, PFN1, FAM120A, STRN,
COX8A, NPNT, NUAK1, CBX1, TMEM238, MFF, CPT1A, SQLE, MYO1B, PBX1, ABCC5, NR2F2, SELENOO, FTL, BMPR2, ELP2, RAB21, CEP135, FHIT, TET3, DIP2B, NCOA6

Down-regulated or lower (497):
ABCA5, ABCC3, ABR, ACACA, ACER2, ACYP2, ADCY1, ADGRG6, AFF1, AFF4, AGPAT2, AK3, ALCAM, ALMS1, ANK3, ANKIB1, ANKRD11, AP3B1, APBB2, ARFGAP2, ARFGEF2, ARHGAP21, ARHGAP35, ARHGEF26, ARRDC1,
ASPH, ATG5, ATIC, ATP2A3, ATP2C2, ATP5F1C, ATP6V1C1, ATP6V1D, ATP8B1, ATXN1, ATXN2L, AUP1, AURKAIP1, BAZ2B, BBLN, BBX, BCAS3, BCL2, BICDL1, BRAF, BRD10, BRD4, BRI3BP, BTBD7, BTG1,
BTN3A3, CA12, CAB39, CADM1, CAMKMT, CASP2, CBX3, CCDC150, CCDC92, CCNB1, CCND1, CCSER1, CCT3, CD44, CD9, CDC42SE1, CDC73, CDH18, CDPF1, CELSR2, CENPE, CHD6, CLDN4, CLIP1, CLN8,
CLPTM1, CLSTN2, CMYA5, CNKSR3, COMMD10, COPE, COPS9, CRADD, CRKL, CRY1, CSNK2A2, CSTPP1, CTDSP1, CTSD, CUEDC1, CUL5, CYTH1, DCAF1, DCDC2, DDX10, DDX42, DDX5, DENND1B, DGCR2, DHX15,
DIAPH3, DLG1, DLG5, DNAJB1, DNAJC1, DNAJC11, DNM2, DOCK9, DOT1L, DPM1, DPP8, DPYD, DST, DYNC1H1, ECHDC2, ECHS1, EEIG1, EGFL7, EHD1, EIF2AK2, EIF3D, EIF4G3, ELF2, EP300, EPHA6,
EPN2, EPRS1, ERBB4, ERBIN, ESYT1, ETFA, EVL, EXOC4, EXOC6B, FA2H, FAM107B, FAM120B, FAM120C, FAM168B, FBXL17, FBXW2, FGF12, FGF13, FIGN, FKBP4, FLNB, FMN1, FOXJ3, FOXO1, FRMD5,
FTO, FUBP3, FUT8, FXYD3, FZR1, GAK, GCN1, GFPT1, GFRA1, GNA14, GNGT1, GOLGA4, GPC6, GPCPD1, GPR107, GPR137C, GPRC5A, GRB2, GSE1, GSK3B, H3-3B, HDAC8, HEATR1, HEATR5A, HECW2,
HELZ2, HIBCH, HLA-E, HMG20B, HMGB2, HNRNPA2B1, HNRNPH3, HNRNPR, HNRNPU, HOMER1, HOMER2, HOOK2, HSDL2, HSP90B1, HSPA5, IDH2, IFI6, IFITM3, IGFBP4, IGFBP5, IGSF3, IL6ST, ILF3, INF2, INSR,
INTS1, INTS2, IPO5, IQCE, IQGAP1, ISG15, ITPR2, ITPRID2, JAK2, JARID2, JUP, KAT6B, KCND3, KDELR2, KDM2A, KDM3B, KDM4B, KIAA1671, KIF13A, KIF14, KLHDC4, KRT18, KRT8, LARGE1, LDHA,
LGR4, LLGL2, LMX1B, LRBA, LRIG1, LRP10, LRP1B, MACF1, MAP4K3, MAPK1IP1L, MAPKAPK2, MARCHF6, MARCHF9, MARK4, MAST4, MAVS, MBD4, MBOAT1, MCM3AP, MCM4, MEA1, MED12, MED13L, MED27, MKI67,
MLH3, MLPH, MRPS18B, MRPS33, MRPS34, MRTFB, MTCL2, MYCBP2, MYH14, MYO16, MYO1E, MYO9A, NCAM2, NCKAP5, NCOA2, NEBL, NECTIN2, NFATC2, NFIB, NHERF1, NIN, NOL4L, NPAS3, NPC1, NPEPPS,
NRAS, NRG3, NT5C2, NT5DC1, OPA3, ORC3, ORC4, OSBPL2, OSGEP, PACS1, PARD3, PARD6B, PARG, PARP14, PATJ, PATL1, PAWR, PCCA, PCDHB16, PDE8A, PEX11A, PFKP, PGCKA1, PHF14, PICALM,
PIGU, PIP4K2A, PITPNC1, PKIB, PLCB1, PLCG1, PLEKHH3, POLA2, PPFIA1, PPM1B, PPM1E, PPM1G, PPP6R2, PROSER3, PSMD12, PTEN, PTGES2, PTPN2, PTPRE, PUM2, RAB5A, RABEP1, RAD9A, RAI1, RALGPS2,
RAP1GDS1, RARA, RBL2, RBM10, RBM12B, RBM39, RBM6, RFX7, RGS3, RMDN3, RMND5B, RNASE12, RNASE3, RNF130, ROBO1, RPL23A, RPL8, RPLP2, RPN1, RPN2, RPS13, RPS6KA3, RPS7, RPS8, RSRC1,
RSRC2, RTF2, RTN4, RUNX1, SACK1B, SAE1, SBNO1, SCAF11, SCD, SCLT1, SCUBE2, SDHA, SEC14L1, SEC61B, SEC63, SECISBP2L, SELENBP1, SEM1, SEMA3C, SERBP1, SFXN2, SH3BP5, SHMT1, SIPA1L3, SKA2,
SLC12A2, SLC15A4, SLC20A2, SLC24A3, SLC25A29, SLC30A9, SLC38A1, SLC38A2, SLC6A14, SLC71A2, SLC75A1, SLC7A2, SLK, SLTM, SMARCA4, SMC4, SMG5, SMG7, SMURF1, SMYD3, SND1, SNRNP70, SNRPD2, SNX29, SON,
SPATA13, SPIRE1, SPOP, SPOPL, SREBF2, SRGAP1, SRMS, SRSF4, SSR4, ST6GALNAC2, STARD13, STAT1, STAT2, STIL, STK10, STMN1, STRBP, STX6, STX8, SULF2, SUN1, SYPL1, SYT1, SYTL2, TANC1,
TAOK1, TBC1D9, TBC1D9B, TBCK, TCERG1, TCF7L2, TCTN3, TEAD1, TET2, TEX14, THOC2, THRB, TIMP3, TLK1, TLK2, TM7SF3, TMC4, TMCC1, TMEM135, TMEM164, TMEM178B, TMEM245, TMEM260, TMPO, TNPO3,
TOB2, TOM1L1, TOM1L2, TOR1AIP1, TPD52L1, TPM3, TPM4, TRERF1, TRIP12, TTLL10, TUFM, UBA1, UBAP2L, UBC, UBE2D3, UBE2K, UBL3, UBR5, UBTF, UEVLD, USP14, USP32, USP53, USP54, USP9X,
UTRN, UVRAG, VAV2, VOPP1, VPS13B, VRK1, WBP4, WDR70, WDTC1, WIPI1, WWOX, WWP2, XPC, XPO7, XXYLT1, YBX1, ZC3H14, ZFAND3, ZFHX3, ZGRF1, ZNF431, ZNF703
